# Mifepristone_NCI-H2347

Organism: Homo sapiens
Source: Harmonizome dataset Tahoe Therapeutics Tahoe 100M Perturbation Atlas
Set type: drug perturbation
Association: gene-drug perturbation associations by differential expression of gene following drug perturbation
Measurement: gene expression by RNA-seq

Mifepristone perturbation in NCI-H2347 cell line (Tahoe Therapeutics)

Increased expression (100):
HSP90B1, HSPA5, PLIN2, MYH9, NPM1, FN1, ACTG1, HSP90AB1, APLP2, ERRFI1, POTEF, AHNAK, ANXA1, CTNNB1, NDRG1, ASPH, SDC4, EEF2, ENO1, FLNB, LDHA, HNRNPA1, PABPC1, PCBP2, ABCA1,
FNDC3B, ELL2, ANXA5, FAM13A, ITGB1, MSN, TPM3, ATP2B4, PLEC, DSPP, NAMPT, HSPA8, TACSTD2, GBE1, YAP1, VEGFA, TNIP1, RPL3, EIF4G2, CCNL1, ATP2B1, AREG, HECTD1, CCNY, BNIP3,
ACSL3, NRIP1, ADAM9, GLS2, EIF4B, EREG, MCL1, MAP4K4, HOMER2, UBE2E2, MAL2, HMGB2, CENPF, DIAPH1, ASAP1, PTK2B, SFPQ, PPP1R15A, SREK1, PTPN12, RNF19A, BCL9L, CKAP5, USP9X, EEF1A1,
UAP1, LAMC2, EZR, DOCK5, KLF7, KTN1, BIRC3, KDM6A, BZW1, NPTN, TGFBR2, MYCBP2, RPL4, B3GNT5, MAP3K9, PDIA4, HSPA9, SLC2A1, ARRDC3, SLC44A1, ANLN, ADAR, HNRNPM, MYL6, GNAI3

Decreased expression (100):
- FTL (ferritin light chain)
- GAPDH (glyceraldehyde-3-phosphate dehydrogenase)
- TMSB10 (thymosin beta 10)
- PTMA (prothymosin alpha)
- LPP (LIM domain containing preferred translocation partner in lipoma)
- EXT1 (exostosin glycosyltransferase 1)
- FBXO32 (F-box protein 32)
- TM4SF1 (transmembrane 4 L six family member 1)
- RPL35A (ribosomal protein L35a)
- IFI27 (interferon alpha inducible protein 27)
- ERO1A (endoplasmic reticulum oxidoreductase 1 alpha)
- SOX4 (SRY-box transcription factor 4)
- RPL34 (ribosomal protein L34)
- WSB1 (WD repeat and SOCS box containing 1)
- CCND1 (cyclin D1)
- IGFBP3 (insulin like growth factor binding protein 3)
- TPT1 (tumor protein, translationally-controlled 1)
- IFI6 (interferon alpha inducible protein 6)
- ISG15 (ISG15 ubiquitin like modifier)
- HLA-A (major histocompatibility complex, class I, A)
- RPLP1 (ribosomal protein lateral stalk subunit P1)
- HLA-B (major histocompatibility complex, class I, B)
- SAMD4A (sterile alpha motif domain containing 4A)
- RPS19 (ribosomal protein S19)
- EIF1 (eukaryotic translation initiation factor 1)
- HSP90AA1 (heat shock protein 90 alpha family class A member 1)
- LMO7 (LIM domain 7)
- GNAS (GNAS complex locus)
- S100A6 (S100 calcium binding protein A6)
- RPS29 (ribosomal protein S29)
- S100A10 (S100 calcium binding protein A10)
- CD2AP (CD2 associated protein)
- ARID4B (AT-rich interaction domain 4B)
- RPLP2 (ribosomal protein lateral stalk subunit P2)
- IFI16 (interferon gamma inducible protein 16)
- RPL19 (ribosomal protein L19)
- CSTB (cystatin B)
- IFITM3 (interferon induced transmembrane protein 3)
- RPS13 (ribosomal protein S13)
- YWHAZ (tyrosine 3-monooxygenase/tryptophan 5-monooxygenase activation protein zeta)
- MDK (midkine)
- RPS8 (ribosomal protein S8)
- RPL8 (ribosomal protein L8)
- RPL32 (ribosomal protein L32)
- RPS24 (ribosomal protein S24)
- ARHGEF3 (Rho guanine nucleotide exchange factor 3)
- TMSB4X (thymosin beta 4 X-linked)
- MAP3K13 (mitogen-activated protein kinase kinase kinase 13)
- RPS6 (ribosomal protein S6)
- NPEPPS (aminopeptidase puromycin sensitive)
- AP3B1 (adaptor related protein complex 3 subunit beta 1)
- RPS23 (ribosomal protein S23)
- RPS21 (ribosomal protein S21)
- RPS3 (ribosomal protein S3)
- RAB11FIP1 (RAB11 family interacting protein 1)
- H1-0 (H1.0 linker histone)
- MYO6 (myosin VI)
- RPL23 (ribosomal protein L23)
- LIMCH1 (LIM and calponin homology domains 1)
- TPM4 (tropomyosin 4)
- RPS25 (ribosomal protein S25)
- MX2 (MX dynamin like GTPase 2)
- HSPB1 (heat shock protein family B (small) member 1)
- RPL37A (ribosomal protein L37a)
- RNF213 (ring finger protein 213)
- LMNA (lamin A/C)
- MCU (mitochondrial calcium uniporter)
- RPL31 (ribosomal protein L31)
- VIM (vimentin)
- RBM47 (RNA binding motif protein 47)
- RPS14 (ribosomal protein S14)
- MBOAT2 (membrane bound glycerophospholipid O-acyltransferase 2)
- RPS17 (ribosomal protein S17)
- FRMD5 (FERM domain containing 5)
- F3 (coagulation factor III, tissue factor)
- IFITM1 (interferon induced transmembrane protein 1)
- RPL30 (ribosomal protein L30)
- LY6E (lymphocyte antigen 6 family member E)
- RPL9 (ribosomal protein L9)
- PDLIM5 (PDZ and LIM domain 5)
- FUT8 (fucosyltransferase 8)
- RPS16 (ribosomal protein S16)
- RPL37 (ribosomal protein L37)
- MSI2 (musashi RNA binding protein 2)
- UBE2H (ubiquitin conjugating enzyme E2 H)
- RPL15 (ribosomal protein L15)
- F11R (F11 receptor)
- COXFA4L3 (cytochrome c oxidase associated subunit FA4L3)
- H3-3B (H3.3 histone B)
- KDM5B (lysine demethylase 5B)
- ZSWIM6 (zinc finger SWIM-type containing 6)
- BMPR2 (bone morphogenetic protein receptor type 2)
- TPI1 (triosephosphate isomerase 1)
- TMEM165 (transmembrane protein 165)
- RPL36 (ribosomal protein L36)
- P4HA1 (prolyl 4-hydroxylase subunit alpha 1)
- RPS27 (ribosomal protein S27)
- RPL5 (ribosomal protein L5)
- HLA-E (major histocompatibility complex, class I, E)
- PLAU (plasminogen activator, urokinase)
